Organism: Mus musculus (genes given as human orthologs)
Source: ChEA3 benchmark signatures
Content: genes that go up after a single transcription factor is knocked out, knocked down or overexpressed (GEO study)

Genes (225):
UQCRQ, POLR2G, MYO1G, PSMB3, AHR, SHISA5, TOX2, PPIB, NME2, CYC1, AKR1A1, PGAM2, TALDO1, TPM4, UQCRC1, CDK2AP1, SPTSSA, NT5C, RPLP1, CLNK, MYADM, GSN, ROMO1, HINT1, TMSB10,
KXD1, CD52, TAF10, COX5B, TRAPPC2L, MARCKSL1, CORO7, ST6GAL1, CD34, MDH2, CNPY2, SH2D1A, CFL1, RPL10A, TBCB, TMEM126A, PSMB5, CSTB, PIEZO1, HMGA2, FCGR3A, SKP1, VCP, HIGD2A, ATP5MK,
HSPA1B, RPLP0, TMX1, GPX1, NDFIP1, REXO2, PAFAH1B3, TCP1, SLC22A3, CTSC, CYBA, TCF7, CCT7, CD164, MYL6, RPS27L, RPL36, VIM, HMGN1, NDUFV3, NDUFA13, NME1, POLR2L, CIAO2B, GAPDH,
FCER1G, LCP1, SNRPG, ISYNA1, RPS2, FNTA, ALB, LDHB, SERF2, ACTB, PSMA7, LIMD2, ADGRG5, COX6B1, ITGB7, CSDE1, B2M, UBC, LPAR6, GZMB, RPS6KA3, ATP6V0E1, PSMC2, ITM2C, ATP5F1B,
S100A10, PSMC3, SNAP47, FFAR2, CDK4, OAF, MYL12B, TSPAN31, SEC11A, ICOS, ACTG1, S100A4, YWHAB, MAGOH, HOMER2, IFITM3, HSPD1, ARPC2, IL2RG, COX4I1, BASP1, COX7A2, TMA7, CTSS, RNH1,
PRR13, PSMC4, HSP90B1, ARL4C, PPP1CA, CCNB2, COTL1, RPS6KA1, RPL36AL, TCEAL9, DCTN3, ITGB2, SELENOW, AFP, ZBTB16, DPY30, RPSA, RAC2, SELPLG, NDUFA3, ELOB, RPL9, CCR6, ATP5F1C, ATP8B4,
PPIA, EMP3, EMB, PTMA, PSMB6, ATP6V1F, IFITM2, IGFBP4, TTR, CMTM7, PPDPF, SEC61G, TPI1, LAPTM5, RPL41, RNF145, GATA3, PLP2, CD53, SAR1B, SNRPE, LMO4, LASP1, TMSB4X, RPL35A,
PFN1, SGK1, CD81, TUBA1A, YWHAE, FAU, ARHGDIA, PPP4C, F2R, COX6A1, MRPL22, MYL12A, RPL22, GOLM1, GAL, SLC25A4, IKZF2, ST8SIA4, FDX1, ATP5MC3, TYROBP, FABP5, PKM, RPL13A, CD163L1,
RPL19, SRGN, CALM1, LGALS1, ATP5F1E, LGALS3, OAZ1, IL5, LSP1, TIMM13, CORO1A, NIBAN1, AKNA, CNN2, RAPGEF2, SELENOP, RPL23, IFITM1, PDCD1, BUD31, NDUFS6, TSPO, HSPA1A, PRDX2, EGLN3

Experiment: TCF3 DEFICIENCY MOUSE GSE43224 CREEDSID GENE 298 UP
